Set: LJP009 A375 24H-dasatinib-0.04
Species: Homo sapiens
Database: Enrichr library LINCS L1000 Chem Pert
Set type: genes differentially expressed after treatment with a drug or compound
Resource: https://clue.io/

Up-regulated or higher (43):
ACTB, ALDOA, ARFGEF1, CD55, CEACAM5, CEACAM6, CEMIP2, CFI, CLU, CP, CPM, CTSB, CTSG, EIF2S3, ERBB3, GPRC5A, GSN, IGFBP3, IGKV1-5, IKZF1, IL6ST, KRT18, LGALS3BP, MED13L, PBXIP1,
PGGHG, PHLDA1, PRKAR2B, PRR15L, RNASE3, SCCPDH, SIRT3, SLC26A2, SMARCA1, SOD2, SORL1, SPP1, SSBP2, TENT5A, TM4SF1, TP53, TPP1, TRIM2

Down-regulated or lower (27):
CCN1 CDC42EP3 CLTB CX3CR1 EPHA3 FCER1A FGL2 FLRT2 FRZB GAS6 H2BC8 ITGB7 LHX2 MCM5 MSH6 NMU NUAK1 PAWR PEG3 PLBD1 RBP1 RGS2 S100A7 SPINK1 SQOR
VCAM1 ZNF274
